# BRD-K36340167

Organism: Homo sapiens
Source: Harmonizome dataset LINCS L1000 CMAP Chemical Perturbation Consensus Signatures
Set type: small molecule perturbation
Association: gene-small molecule associations by differential expression of gene following small molecule perturbation
Measurement: gene expression by L1000 assay

Increased expression (232):
NF1, DALRD3, EDEM3, CLIP3, LRP6, KRT16, HMBOX1, ZMIZ1, TLN2, ABCA1, TSC1, WWOX, AICDA, TP63, SORL1, HELZ, PCF11, ALDH6A1, IL1RAPL2, ZFHX3, SPIN1, MECP2, DIPK1A, NNT, MAPK6,
KLF13, GSE1, NHERF2, KRTAP5-9, PPP2R5E, ZBTB38, SENP6, CHD9, SLC38A10, LMNA, JUP, PER3, GLG1, PEX6, LASP1, VPS13B, WDR18, PABPC1, ARID3A, RIC3, ZNF512B, MLEC, CBX5, TENM4, ACTC1,
NRCAM, RHOBTB3, MRPL4, RBPMS, KCNK3, USP10, EHBP1, LARP4B, KAT6B, USP34, HEG1, DMD, HTN3, ART4, DICER1, PRRC2B, FNDC3B, GALNT10, S100A7, NFASC, MTA1, MYO7A, DNAJC13, SLC43A1, PMPCA,
DPF3, FBXW2, ARID1A, CCND1, HNRNPA3, MAP7D3, CSTF2, NACC2, FAM193B, TTLL1, CAPN1, ARHGAP35, GCN1, SPRR1B, ZEB1, PPFIA1, UBAC1, RBM15B, NPR3, NRXN3, SAP30L-AS1, FAM168A, RBM12B, MYH9, PIK3R4,
FTSJ1, AIM2, KATNIP, MACF1, PCBP2, CLASP1, ZBTB7A, CALR, GNPAT, CHD4, TUBB4B, MAPK7, KDM1A, DST, AGPAT1, TP53BP2, MIS18BP1, CBLN1, GLDC, NSD2, FADD, TNIP2, DDB1, SYNE3, LINC01963,
ARMCX4, MAN1C1, PPP4R1, TMCC1, DDX41, BCKDHA, MAN2A1, MYF5, DENND4A, OLFML2A, RGN, EHD2, SIRT4, CRIM1, CAMSAP1, MTUS2, ATP2B4, SMARCAL1, LOC730101, PITX2, INTS3, PDGFRB, ARMCX2, DDX17, SPTBN1,
ARAP1, CARD9, CLIP1, STUB1, PIP, DDX42, LPP, PRKCA, EHD3, RAB14, PPFIBP2, AREL1, FTSJ3, MTCL1, UBTF, HTN1, SLC17A9, AMT, PURA, DZIP3, FOXRED2, SVIL, JRKL, PFN2, CUL4A,
MYH10, ERC1, SNHG14, RASA2, COL5A1, TMEM131L, SYNJ2, CDK6, RAD23A, LRRK1, POGK, TSR3, FAIM, TMEM260, TRPM3, MBOAT2, SSB, PTPN11, BBS1, NEU3, SNTB1, CACTIN, RSF1, CRMP1, CDH12,
SLAMF1, ATP2A2, CDC42BPB, CMAHP, NUP62, PGS1, TCEAL4, SPTAN1, RAP1A, COPB2, H2AZ2, MYBPC2, MBNL3, TADA3, SLC10A1, PHF3, STEAP3, KCNJ6, CLCA2, MAP1B, PLA2G1B, TBCB, APOBEC3B, USP22, ANGPT1,
WWC3, RAB11FIP3, FGF7, WSCD2, SEC31B, SIPA1L1, ITGA8

Decreased expression (209):
NKX2-5, MICA, BUD23, DPEP3, ZNF35, USP1, PCDHA10, RLN1, RNF41, EIF5A2, ETNK1, TMEM62, SNHG32, AKIRIN1, ZNF419, CRYBB2P1, ZNF430, GSTT1, ATP6V0B, TSPAN8, NENF, PIP5K1A, NUDT2, HADHA, KLRC3,
HOXD9, ZNF266, COQ3, BLVRA, LGALSL, ZNF652, MATN4, IFNB1, ORMDL2, PPCS, KLRK1, WIF1, FKBP14, H2AC8, KLRD1, ENDOU, VKORC1, PIGH, STAMBP, ACP5, TOX4, PPID, MED8, TTC4, HUS1,
ATP6V1F, LCMT1, TSPAN31, MFSD11, ACTL8, ZNF76, MRPS10, DUSP14, FAM162A, FAABTP, GFOD3P, ISG20, SCAND2P, ZMPSTE24, GP9, PIK3R3, CHAF1B, COA1, RXYLT1, RAMP1, GRK1, LAMP5, HOXD11, CLGN, H2AC25,
SPAG4, ITGAE, PRSS22, H2AC14, SEPHS2, YIPF1, SPATS2, CAMK1D, SLC49A3, SDF2L1, CIB2, MAGT1, GRM3, PYGO1, KLF10, MIA, CALU, MT1M, ALOX12, PPT1, ACOT9, H4C7, PMS2P3, CLCF1, TWIST1,
CASP4, RAE1, ZNF226, VAPB, PPP2R3C, FZD8, TARP, PTPRH, SKIC8, CRY1, ELP5, RFC2, IRAK4, AAGAB, TMEM165, OAZ2, ZNF768, FGF6, GOLGA7, OSBPL2, CDR1, ATP6V1D, MED31, ZNF771, TMCO1,
LEF1, GNPDA1, FNTA, RASL11B, ZNF7, PANK2, TMSB10, GTF2E1, STEAP1, YPEL1, CLDN4, METTL9, BRME1, SCUBE2, SLC35A3, POLE3, COL9A1, BIRC3, TRIM68, SHTN1, DEGS1, ZNF134, CLUL1, RHEBP1, CYTH3,
FCMR, ATP5F1E, POLM, RWDD2A, CCK, RBM48, KLHL25, TREX2, RMND5A, SH3GL3, ADGRG2, AGO4, CYP46A1, SEC11A, NAP1L1, TBL2, OAZ3, UGT8, CDS1, SP110, PRLH, PDIA2, SMOX, EIF1B, SUSD5,
PHB1, SULT2B1, REPS2, EMC7, VPS26A, AURKC, MDK, ICA1, ADCK2, ARHGAP4, CASZ1, TMX2, NSUN3, TWF2, TUBA3D, CXCL3, OXSM, IGFLR1, CIDEA, TMBIM4, ULBP2, KDM4A, TJAP1, CD8A, TMEM40,
SNF8, AGPAT4, CITED1, ZNF215, PTGS2, NFYC, MMP14, ATXN7L1, TSPAN13
